CPC004 HT29 6H-oxibendazole-10.0
Homo sapiens, Enrichr library LINCS L1000 Chem Pert

Set type: genes differentially expressed after treatment with a drug or compound
Resource: https://clue.io/

Up-regulated or higher (43):
DKK3, JPT2, H3C11, BCLAF1, RAC2, ABCA5, TCERG1, C1orf35, AP1M2, CLDN15, EPOR, BMP10, AHSA1, CHRNG, FDFT1, DNASE1L1, PIGB, ANKRA2, CYP51A1, UBE2J1, CHRNA4, CAPZA2, POP4, HEBP1, ATRAID,
ASIC2, TSPAN3, CASP1, FUT9, ACYP2, CMKLR1, CPN2, SLC14A2, EHMT1, BNC2, CEP131, DSG2, SH3BP5, TSC22D3, AHNAK, FGF5, HLF, ATP6V1E1

Down-regulated or lower (25):
- COPS7B (COP9 signalosome subunit 7B)
- PPP2R5D (protein phosphatase 2 regulatory subunit B'delta)
- LIMK2 (LIM domain kinase 2)
- PPFIBP2 (PPFIB scaffold protein 2)
- IGSF3 (immunoglobulin superfamily member 3)
- CASKIN2 (CASK interacting protein 2)
- L1CAM (L1 cell adhesion molecule)
- PNLIPRP2 (pancreatic lipase related protein 2 (gene/pseudogene))
- CCNC (cyclin C)
- IL22RA1 (interleukin 22 receptor subunit alpha 1)
- PLCB3 (phospholipase C beta 3)
- TGM1 (transglutaminase 1)
- ABCE1 (ATP binding cassette subfamily E member 1)
- APOBEC3G (apolipoprotein B mRNA editing enzyme catalytic subunit 3G)
- GUF1 (GTP binding elongation factor GUF1)
- ACO2 (aconitase 2)
- ADARB1 (adenosine deaminase RNA specific B1)
- CLCNKB (chloride voltage-gated channel Kb)
- NPY4R (neuropeptide Y receptor Y4)
- PROS1 (protein S)
- TGM2 (transglutaminase 2)
- HBB (hemoglobin subunit beta)
- PPIA (peptidylprolyl isomerase A)
- CHML (CHM like Rab escort protein)
- SOS2 (SOS Ras/Rho guanine nucleotide exchange factor 2)
